TMEM151A
Homo sapiens, CM4AI KOLF21J CRISPRi Gene Perturbation Atlas, Harmonizome

Up-regulated genes (224):
ABCA8, ACER1, ADGRG2, AGBL4, AGXT2, AHSG, AMER2, ANKRD13C, ANKRD30A, ANKRD33, ANXA10, ANXA2R, AOC1, AQP1, ARMH2, ASB12, ATP11C, BPNT1, BTNL2, C2orf66, C3AR1, C8G, CACNG2, CATSPERT, CCL27,
CD80, CDCP1, CDHR4, CDRT15, CEACAM21, CELA1, CFAP99, CHRDL2, CLDN10, CLDN5, CMPK2, COL6A6, CRYBA1, CTSO, CYP26C1, DKK2, DMBX1, DMP1, DNAH2, DNAI2, DNAI7, DRD2, DSG3, DTNBP1, DYNAP,
EFCAB12, EMCN, EN2, EPSTI1, ERAS, FAIM2, FAM187B, FAM90A12, FBXO39, FBXO47, FCER1G, FGF21, FITM1, GALR3, GDF7, GFI1B, GGN, GPBAR1, H3-7, HES3, HES7, IL31RA, IP6K3, IRF4, ITGB3,
IZUMO1R, KCNA6, KCNJ15, KCNK4, KLLN, KLRF1, KRT80, LCN2, LGALS4, LHFPL7, LMX1B, LONP1, LRRC31, LRRC71, LRRC72, LUC7L2, LY96, MAGEB17, MAK16, MAP1LC3B2, MEIS1, MEOX2, MIP, MPL, MRE11,
MRPS6, MS4A15, MS4A4A, NAAA, NACA2, NEUROD2, NHLRC4, NID2, NOD2, NOM1, NOTO, NSMCE1, NTRK2, NUP37, OR10A6, OR2L8, OR52A5, OTOP2, P2RY6, PADI4, PARD6B, PATJ, PAX5, PCDHGB2, PCDHGB5,
PCDHGC3, PEAK3, PERM1, PGAP2, PHACTR3, PLA1A, PLAA, PLAAT4, PLCG1, PLIN1, PNLIPRP1, POM121C, PON1, POU5F2, PPIP5K1, PTCH2, PTGER1, PTGS1, PYDC5, QRFP, RAB36, RALBP1, RASAL3, RASL12, RERGL,
RETNLB, REXO4, RFPL3, RGS4, RHOF, RNF216, RNF222, RPTOR, RSPH10B, RTCB, S100B, SCN3A, SDSL, SENP1, SGCA, SGSM1, SHMT2, SIM2, SKOR2, SLC22A10, SLC22A8, SLC25A41, SLC26A1, SLC26A9, SLC36A2,
SLC36A3, SLC46A2, SLC6A1, SLX1A, SMIM17, SPAG8, SPMIP10, SPMIP7, SPTLC3, SSTR1, SSUH2, SULT6B1, SUPT20HL1, TAFA3, TDRD9, TEX12, TF, TG, TGM3, TGM7, THEM5, THNSL2, THSD1, TMCO2, TMEM31,
TMEM86A, TMTC1, TNR, TPH1, TREH, TRPM6, TSSK1B, TTLL8, UBASH3B, USP26, UTS2, VAV1, WASF1, WASL, WBP2NL, WFDC13, WFDC8, YIPF2, ZC3H12D, ZDHHC11, ZFP64, ZNF70, ZNF730, ZSCAN23
